Organism: Homo sapiens
Source: CM4AI KOLF21J CRISPRi Gene Perturbation Atlas, Harmonizome

Up-regulated genes (222):
A1CF ABCA10 ACKR2 ACSL6 AJM1 AKR7L ALDH8A1 ALOXE3 ALX4 ANKRD55 ANKRD63 ARGFX ARHGEF3 ASB4 ATP13A5 ATXN7L2 B4GALNT1 BDP1 BIRC3 BMX BTN1A1 C10orf105 C10orf120 C12orf71 C1orf105
C20orf173 CA8 CACNA2D4 CALD1 CALHM5 CASP6 CATSPERZ CAVIN3 CCR8 CD300LG CDC20B CERCAM CES3 CFAP141 CFAP299 CFAP65 CFAP97D2 CIMIP2B CLDN9 CLEC1A CLEC4D CLNK CNBD2 CPA2 CPLX1
CPN2 CRYBA1 CRYBB3 CTXN3 CXCL16 CXCR5 DACT3 DCUN1D3 DMTF1 DNAAF19 DPH5 DROSHA DUSP8 EDN1 EIF2AK1 EP400 EPHB3 ERC1 ERN2 FAM153A FAM90A26 FBXO21 FCRL5 FKBP15 FKBP6
GABRA4 GC GEMIN4 GJB1 GMNC GNG2 GNPDA1 GPR78 GRHL3 GSTT4 GUCY1A1 H2BC8 HDAC3 HECA HECTD3 HEPHL1 HEY1 HIC1 HJV HK1 HNF4A HSPD1 IDH1 IL32 IL5
IMPG1 IPPK ITIH6 KCNJ4 KRT15 KRT81 KRT86 LCT LIMA1 LIMS4 LINGO1 LIX1 LMX1A LRP3 LRRC15 LRRC24 LRRC26 LRRIQ3 LRRN4 MAMDC4 MARCHF5 MCM2 MEF2A MIP MISP3
MORC4 MTTP MYT1L NEDD4 NGB NMNAT2 NOL9 NPIPB7 OPRL1 OPTC OR14A2 OR56A1 OSTN P2RX1 PAQR9 PCDHA6 PCDHGB6 PDZD9 PFKFB1 PFN2 PGBDF PHF13 PIK3C2G PITX2 PLK5
PM20D2 PNPLA1 POSTN PPEF2 PRELP PRKACA PRM1 PTPN11 RAB22A RAB3GAP1 RAB5A RBM45 RBP4 RIMBP2 RMND1 RNASE11 RNASE9 RRP36 RUNX3 S100P SALL4 SBSN SCN2B SERPINE3 SHISA7
SHISAL2A SIGLEC15 SIX2 SLC17A1 SLC22A16 SLC22A9 SLC43A3 SMPD3 SPHK1 SPSB4 SPTLC3 STAG1 STT3A TAF1A TBPL2 TDO2 TDRD9 TFPI TGM1 TIGD6 TINCR TMEM215 TMEM86B TMIGD3 TNN
TRIB1 TRMT2B TSLIG3B TTC19 TTC22 TUBA3D UCP1 UNC93A USP42 VAV1 VEGFD VPS37D WNT16 WNT8B YTHDF1 ZAR1L ZBTB42 ZBTB43 ZNF268 ZNF408 ZNF436 ZNF541

Silenced gene: ACO1
